Organism: Homo sapiens
Source: Enrichr library HDSigDB Human 2021
Set type: gene signatures collected for Huntington's disease research
Resource: https://www.hdinhd.org/

Genes (435):
ABCD2, ABI2, ACBD4, ACSL3, ADAMTSL5, ADCY9, ADGRF5, ADGRL2, AFAP1, AFMID, AGA, AGPAT3, AHCTF1, AHNAK2, ALDH5A1, ALG10, ALG10B, ALS2CL, AMHR2, AMOTL1, ANAPC1, ANKLE2, ANKRD6, AP1S2, AP4E1,
APPL1, ARCN1, ARFGEF2, ARHGAP29, ARHGAP44, ARID2, ARL4A, ARMC8, ASAP2, ASRGL1, ATL2, ATP11C, ATP2B1, ATP8A1, ATRNL1, B3GALT1, BHLHE41, BICD2, BRD3, BTAF1, BTBD3, BTBD8, C2, C2CD2, C2CD5,
CALM1, CAMK2A, CAMK2D, CAMSAP1, CAMTA1, CAVIN2, CCDC141, CCDC192, CCDC47, CCDC71L, CCNY, CCPG1, CD300LG, CD55, CDC14A, CDC73, CDH4, CDK19, CHD1, CHM, CILP, CLIP4, CNIH4, CNKSR1, COBL,
COL24A1, CPD, CRTC2, CRYZL1, CTNNA3, CTXN3, CYB5D2, CYLD, D2HGDH, DCAF5, DCUN1D2, DDIT4L, DDR2, DHDH, DIAPH2, DLC1, DMP1, DPP9, DYRK2, ECPAS, EDA2R, EEF2K, EGFLAM, EHD2, EID2,
EIF1AX, EIF1AY, EMC1, ENHO, ERLEC1, ERMP1, FAM120C, FAM149B1, FAM168A, FAM171B, FAM241A, FAM78A, FASTKD3, FBXL16, FBXL17, FBXL20, FBXO31, FGD6, FHIP2A, FHOD1, FILIP1L, FLNC, FLRT2, FNDC5, FST,
FYCO1, GADL1, GAREM1, GNAL, GOLM2, GPCPD1, GPD2, GPER1, GPIHBP1, GPR146, GPT2, GSPT1, GUCY1A1, H2BC10, H2BC21, H2BC4, H2BC5, H2BC6, H2BC7, H2BC8, HACD1, HECA, HIPK2, HNRNPD, HOMER1,
HOOK1, HOOK3, HOXC10, HSF2BP, IDS, IFT122, IGF1, IKBKG, IL20RB, IP6K2, IVL, JAG1, JCAD, KALRN, KANK1, KATNAL1, KATNAL2, KCNC1, KCNF1, KCNG4, KCNMA1, KCNQ4, KCNQ5, KCP, KCTD6,
KDM6B, KIAA0930, KIAA1958, KIF1C, KLHL23, KLHL29, KLHL30, KLHL41, KLHL8, KRT222, LARS2, LGI2, LGR4, LINGO3, LMNA, LMO7, LMOD3, LNPK, LONRF1, LPAR6, LPP, LRP11, LRP2BP, LRRC39, LRRC8C,
LRRCC1, LRTM1, LRTM2, LSM14A, LY6E, LYRM4, MAF, MAIP1, MAMSTR, MAN1A2, MANEAL, MAOA, MAOB, MAP1A, MATR3, MED25, MEG3, METTL1, METTL15, METTL15P1, METTL21EP, MGAT4A, MIB1, MICU2, MIEF2,
MKLN1, MLEC, MLIP, MLLT3, MMRN2, MORN2, MPPE1, MPPED2, MPRIP, MPZL3, MREG, MRLN, MRPS27, MSRB3, MTHFD2L, MYBPC1, MYO1A, MYO5A, MZT1, NAPRT, NBDY, NCS1, NEDD4L, NFATC2, NIN,
NMRK2, NOL3, NR2F1, NR2F2, NR3C1, NRP1, NTAQ1, NTF4, NUDT16, NUFIP2, NUP42, OBSCN, OCIAD2, OPTN, OSBPL3, OSBPL6, PANK2, PARD3, PC, PCGF3, PDE10A, PDE12, PDP1, PDS5B, PGM2L1,
PGM5, PHF20L1, PHTF2, PIAS2, PIK3CB, PIKFYVE, PKN2, PLAAT3, PLCB4, PLCD4, PLIN5, POFUT1, POLE4, POLR1D, PPARA, PPFIA1, PPFIBP1, PPM1F, PPP1R12B, PRDM2, PRKAB2, PRKCE, PRKCH, PRKG1, PRPF4,
PRPF40A, PRUNE2, PSIP1, PTPRB, PTX3, PUM3, RAB11FIP5, RAB3IP, RABGAP1L, RAP1GAP2, RASAL2, RBFOX1, RFESD, RFX7, RGMB, RHOBTB1, RICTOR, RIIAD1, RMDN1, RNF11, RNF122, RNF217, RNMT, RORA, RRM2B,
RSF1, RTN4, S1PR3, SAT2, SC5D, SCTR, SDF4, SEC23IP, SEC24A, SELENOI, SEMA3G, SERINC3, SHISA4, SIK2, SLC16A10, SLC25A24, SLC27A1, SLC43A2, SLC45A4, SLC60A2, SLC9A2, SLC9A6, SMAD3, SMIM14, SMOX,
SMURF2, SNHG8, SNX13, SORBS2, SP100, SP140, SP140L, SPIRE1, SPOPL, SRPK3, STRBP, STXBP4, STXBP5, STYXL2, SUCO, SYNCRIP, SYNJ1, SYNPO2L, TBC1D1, TCAIM, TCEAL7, TDRD3, TECPR2, TENM3, TET2,
TFDP2, TIGAR, TLCD3B, TM9SF3, TMCC1, TMCC3, TMED5, TMEM120A, TMEM143, TMEM181, TMEM64, TMTC1, TNIK, TPBGL, TPGS2, TPPP, TRABD2B, TRAPPC6B, TRIM2, TRIM7, TRMT13, TRNP1, TRPM5, TSC22D2, TTC7A,
TTLL4, TTLL7, UACA, UBE2N, UBE2NL, UBE2V2, UBR3, UCHL5, UCP2, UPRT, URGCP, USP28, VEZF1, VGLL2, VGLL3, VPS13D, VPS33A, WIPF3, WIPI1, WNT9A, WWOX, XPOT, XTBD1, YIPF6, ZBTB41,
ZDHHC18, ZDHHC3, ZFAND3, ZFHX3, ZMYM2, ZNF467, ZNF606, ZNF784, ZNF878, ZSWIM6

Gene set: Expression In Quadriceps Muscle Of HSALR 20B Myotonic Dystrophy Mice (MOE430B Array) GSE14691
Study: GSE14691
